# P-Nitrosodiphenylamine

Organism: Homo sapiens
Source: Enrichr library LINCS L1000 Chem Pert Consensus Sigs
Set type: genes differentially expressed after treatment with a drug or compound
Resource: https://maayanlab.cloud/sigcom-lincs/#/Download

Up-regulated or higher (243):
AIM2, CYBB, ANK2, PLS3, BTG2, IFT57, HSPH1, DRC9, LPAR1, MX1, NINJ2, HSPA1A, ASAP2, CHEK1, CLCA4, HLA-DQB2, KYNU, HACD1, CSF2RB, BCAM, MMP10, BANK1, SEL1L, MBP, HBB,
ARNT2, COL3A1, AQP3, BMP7, SLC2A1, DHRS9, RHOBTB3, TUBA4A, BHLHE41, CPM, PFN2, GPRC5A, EGR1, UCP2, TWIST1, GJA1, CCT5, XK, MZB1, PDE1A, CCN1, IPO13, TPPP3, SAMD4A, TGFA,
RSAD2, CHN1, EGFL6, HSPA8, S100B, ORC1, IFIT1, FA2H, COXFA4L2, PTX3, GPR65, ATP6V1D, STT3A, MEA1, SAT1, JPT1, PELI1, NAV3, DYNC1LI2, TRIM36, CX3CR1, A2M, AMDHD2, ELOVL5, FEZ1,
BAG3, CPVL, DSG3, SERPINB5, COMMD3, TBX2, TMT1A, SCGB2A1, IL32, SOWAHC, ADM, PLEKHA5, SLC7A7, NUP85, C2CD5, BBX, P3H2, SI, EVI2A, TFAP2A, SHOX2, P2RY13, GTPBP8, TMEM165, DNAJB6,
ZBTB38, ITGB4, HSPA6, SLPI, PHACTR2, MSLN, WDTC1, IFI27, HSPA2, DNAJA1, CLEC2B, APOL1, PAX6, NHERF1, COL6A2, CLCN3, USP13, LTF, IFI16, ST6GALNAC2, AKR1B10, CASP10, TM4SF1, POU2AF1, DENND1B,
GPATCH8, ASS1, DDAH1, CCNF, TESK1, UBA1, ENTPD1, PLOD1, CHI3L2, ZIC1, TTLL7, PIP5K1B, LAMC1, COL6A1, GPC3, RBBP8, LYPD1, SLC31A2, ZFPM2, ID1, AKR1C3, RGS4, GRB7, SPRY1, SYNGR2,
AHSA1, PIGB, PDGFC, CXCL14, RETREG1, SCGB1D2, PIM2, KIF2A, PRPSAP1, TNFSF10, RBMS1, ATP11B, HSP90AA1, PDZD2, CLIC5, KLF5, CNDP2, ABCC5, SSBP2, GPM6B, SOBP, SLC1A3, PMP22, CDR2L, PPP2R5E,
DDR2, MAP4K4, APBB2, LEF1, HMOX1, DIPK1A, DNAJB1, LAPTM4B, GNAS, PLAAT3, TBC1D9, SEC14L1, DUOX2, S100A12, DNAJA3, IKZF1, SPARCL1, RCAN2, SERPINH1, CHI3L1, CPE, SLC4A4, SERPINA1, CSRP2, GALC,
TNFRSF17, TMEM45A, FCGBP, PVALB, NLGN4X, KCTD12, TTLL5, ARG2, RGS16, HSPA4L, FKBP4, DCLK1, SERPINI1, MET, CDC20, S100P, DLK1, TDO2, CANT1, CA2, GRIA2, CNPY3, FASTKD5, FRZB, NDNF,
MECOM, TFRC, STK17A, DLC1, CSTA, DDX42, SLC20A1, KCNJ2, SLC6A8, INAVA, LHFPL6, FCGR2A, KRT17, NPL, RGS5, CDKN1A, SELENOP, MEST

Down-regulated or lower (248):
AREG, CDO1, TFF1, YBX3, GLYAT, CDC42SE1, DES, TUBA1A, PCLAF, CXCL12, FGA, ADH1A, RNF128, PLN, PDZRN3, CCND2, SHB, FBXL12, FGL1, EREG, DHRS1, CEACAM1, CFHR4, TGM2, FLNA,
POLR2I, TRIM22, SYBU, ESD, RBP4, RRP8, SERPINA3, EIF1AY, TPD52L1, HEATR1, LSM5, LDOC1, FGG, LMOD1, NOTCH1, UQCRB, GALNT14, IMPDH2, NYNRIN, WIF1, ZKSCAN1, CLNS1A, FBN2, SORL1, HS3ST1,
ANG, ATP8B1, TNFRSF10B, RPS17, SLC22A3, HIRA, ACAA1, NUSAP1, CYP2E1, CHCHD7, ZMAT3, FXYD5, PKIG, AMACR, NRIP1, C1QTNF3, ANP32E, CUX1, FGB, PDZK1, MAPK13, CDC42EP3, CD81, LIMS2, HGD,
TSPOAP1, TSPYL1, MRPS2, TOX3, MT1E, TBC1D2B, SH3BP4, MMP12, RCN1, RPL10, TNFRSF11B, SIAH2, NFATC4, CD52, GRK5, SORBS2, C9, SRSF1, TNNT1, HMGB3, KCNMB1, SIK1, HPR, TMEM50B, LEPR,
ADIRF, HSD11B1, HP, CHRDL1, CES1, SUPV3L1, RHOA, TBX3, GC, TGFB1I1, GATA6, BAHCC1, HPGD, MPO, INPP4B, SCD, F12, GPX3, KRT7, NAV2, TCIM, HNRNPH1, GPR137B, TSPYL4, FABP4,
EIF3M, LECT2, PDK4, MAMLD1, TNC, RABAC1, SLCO1B3, PAGE4, FGF13, GSTP1, LZTFL1, PDE8B, EFEMP1, PCOLCE2, RBPMS, AKT3, GNMT, LXN, HPX, NDUFA5, RARRES1, KDM5D, ALDH3A2, AKR1C4, CD36,
PDCD4, ABCB1, HSD17B11, CXCL2, ALDH8A1, WTAP, PROX1, TESC, TSPO, CIAO3, EEF1D, CYP51A1, RHOBTB1, ZNF91, TFB2M, GADD45G, PCNA, INHBA, IGFBP6, BHMT, ZBTB18, ADH1B, ATP5MC2, KNG1, CEP57,
PCK1, MYH11, CST6, APOD, SUCLG2, MEF2C, ARMCX1, DDX3Y, PRKCB, PHLDA2, GDPD5, SERPINB2, PRPS2, ZNF589, OAT, EIF3F, PCP4, CRYBG1, ID4, ACTG2, TKTL1, NPY, E2F2, VTCN1, SNRPE,
RRS1, AOC3, KLF10, FGFR4, ADIPOQ, AOPEP, LZTS3, ZBTB10, MLPH, SIGLEC15, CNN1, TBL1X, ABCA1, SORBS1, FHL1, KANK1, SPTSSA, TIAM1, TPM2, DEPTOR, ACP6, CPS1, CELF2, ACAT1, SLK,
TYMS, DSP, CFD, JADE2, CTNNB1, SULT2A1, MN1, ADH6, CDH2, TARDBP, SCP2, ZNF586, ALDH1A3, TIMM22, PTGER3, EIF5, DKK3, MYB, SPOCK1, TCEAL1, UBQLN2, PLIN1, ARHGAP32
